# CPC006 HA1E 24H-tpca-1-10.0

Organism: Homo sapiens
Source: Enrichr library LINCS L1000 Chem Pert
Set type: genes differentially expressed after treatment with a drug or compound
Resource: https://clue.io/

Up-regulated or higher (70):
AAMDC, ADH5, ARF6, ARHGEF6, ARIH1, ARTN, ASRGL1, BTF3P11, C1orf54, C2CD2L, C2CD5, CALM1, CASP6, CBX4, CCKBR, CCL25, CD33, CD40, COX7A2, CRTC1, CTF1, DAPK1, DCAF10, DPY19L1, EDA,
ERG, EYA2, FBXL6, FGA, FZD9, GAPDH, GATA3, GOSR1, GPX3, GRID2, GTPBP1, HFE, ITGBL1, JUN, KDR, MAIP1, NPY, NR0B1, NR0B2, PCDH7, POLR1HASP, PPARG, PRKCQ, PSMA7, RASGRP2,
RBM15B, RHO, SLC27A3, SNCA, TBC1D31, TRIM13, ZNF787, ZNF79, ZNF839, ZNF84, ZNF93, ZNHIT1, ZNHIT3, ZNHIT6, ZNRF4, ZP2, ZPBP, ZRSR2, ZSCAN12, ZYX

Down-regulated or lower (76):
- ACSL5 (acyl-CoA synthetase long chain family member 5)
- TMT1A (thiol methyltransferase 1A)
- STIMATE (STIM activating enhancer)
- ARID5B (AT-rich interaction domain 5B)
- JPT2 (Jupiter microtubule associated homolog 2)
- GUF1 (GTP binding elongation factor GUF1)
- EN2 (engrailed homeobox 2)
- PTPN1 (protein tyrosine phosphatase non-receptor type 1)
- ABCA4 (ATP binding cassette subfamily A member 4)
- XBP1 (X-box binding protein 1)
- PVR (PVR cell adhesion molecule)
- ATG10 (autophagy related 10)
- AMDHD2 (amidohydrolase domain containing 2)
- CETN2 (centrin 2)
- CD84 (CD84 molecule)
- BDH2 (3-hydroxybutyrate dehydrogenase 2)
- AP3D1 (adaptor related protein complex 3 subunit delta 1)
- DCK (deoxycytidine kinase)
- GADD45B (growth arrest and DNA damage inducible beta)
- PVALB (parvalbumin)
- EIF3M (eukaryotic translation initiation factor 3 subunit M)
- CTRB2 (chymotrypsinogen B2)
- CACNB1 (calcium voltage-gated channel auxiliary subunit beta 1)
- AGO2 (argonaute RISC catalytic component 2)
- CCDC144A (coiled-coil domain containing 144A)
- CDC40 (cell division cycle 40)
- ERAL1 (Era like 12S mitochondrial rRNA chaperone 1)
- CAPN6 (calpain 6)
- ATP2C1 (ATPase secretory pathway Ca2+ transporting 1)
- ARHGAP22 (Rho GTPase activating protein 22)
- YJU2 (YJU2 splicing factor homolog)
- ALDH3B1 (aldehyde dehydrogenase 3 family member B1)
- DNPH1 (2'-deoxynucleoside 5'-phosphate N-hydrolase 1)
- CDC42 (cell division cycle 42)
- SYK (spleen associated tyrosine kinase)
- LOXL3 (lysyl oxidase like 3)
- ARHGAP19 (Rho GTPase activating protein 19)
- GRN (granulin precursor)
- GPD2 (glycerol-3-phosphate dehydrogenase 2)
- BLVRA (biliverdin reductase A)
- ANGPT2 (angiopoietin 2)
- PIK3R4 (phosphoinositide-3-kinase regulatory subunit 4)
- EPHA3 (EPH receptor A3)
- CARMIL1 (capping protein regulator and myosin 1 linker 1)
- PPWD1 (peptidylprolyl isomerase domain and WD repeat containing 1)
- NR2E3 (nuclear receptor subfamily 2 group E member 3)
- TSPAN3 (tetraspanin 3)
- ATP1A1 (ATPase Na+/K+ transporting subunit alpha 1)
- PBX1 (PBX homeobox 1)
- KIF22 (kinesin family member 22)
- ATP13A3 (ATPase 13A3)
- OR1D2 (olfactory receptor family 1 subfamily D member 2)
- STAMBP (STAM binding protein)
- DRAM1 (DNA damage regulated autophagy modulator 1)
- SH3BP5 (SH3 domain binding protein 5)
- KIR2DS5 (killer cell immunoglobulin like receptor, two Ig domains and short cytoplasmic tail 5)
- ZNF10 (zinc finger protein 10)
- KCND3 (potassium voltage-gated channel subfamily D member 3)
- SEC63 (SEC63 protein translocation regulator)
- ZNF132 (zinc finger protein 132)
- ATF7IP (activating transcription factor 7 interacting protein)
- H4C4 (H4 clustered histone 4)
- CLDN7 (claudin 7)
- DHRS7 (dehydrogenase/reductase 7)
- MTCL1 (microtubule crosslinking factor 1)
- PXN (paxillin)
- ANXA10 (annexin A10)
- PLS1 (plastin 1)
- CHD3 (chromodomain helicase DNA binding protein 3)
- KCTD5 (potassium channel tetramerization domain containing 5)
- CMKLR1 (chemerin chemokine-like receptor 1)
- TCP11L1 (t-complex 11 like 1)
- CHMP1B (charged multivesicular body protein 1B)
- ANXA11 (annexin A11)
- CCDC15 (coiled-coil domain containing 15)
- LINC00472 (long independently transcribed non-coding RNA 472)
